Polya Htr-8 Svneo Lnc-Slc4A1-1 GSE121951 1
Homo sapiens, Enrichr library RNAseq Automatic GEO Signatures Human

Study: GSE121951
Set type: genes differentially expressed between conditions of a GEO RNA-seq study

Up-regulated or higher (250):
INKA2, ISG20, NDUFB3, ACOX2, ECE2, AC243587.1, PPP2R5B, NOL3, STX1A, COL16A1, VEGFA, MDFI, TUBA4A, PRSS36, DEPP1, ATP6V0B, MAFK, ANKRD37, EFNA3, ARID5A, DUSP4, U2AF1, CEBPB, EIF4EBP3, UCN2,
MYEOV, KCNN4, HMGN2P5, TRMT61A, DAPK3, ALOXE3, IL13RA2, IL24, KCTD11, SNAI2, PFKFB3, SNAI1, BCAR1, BAMBI, FBXL9P, GPR146, FSCN1, RASSF1, LAMB3, A4GALT, MLLT11, NDRG1, RHBDD3, KRT86, BOLA2B,
EIF1AXP1, PTGS2, AL358113.1, GREB1, GLRX, HSPA1A, CARMIL2, COX20, KLHL21, MMP14, CPNE5, KRT34, SMOX, SYTL1, JMJD6, EAF2, BAG1, ADRM1, TXNRD1, SPINT2, AC069368.3, NUDT18, TIMP1, SLCO4A1, SPSB1,
TM4SF1, PLAUR, NUPR1, TNFAIP3, SMG1P2, MAFF, VWA1, COL7A1, ST14, TRADD, ZNG1F, KISS1, HSPA6, C7orf25, DUSP1, STEAP1B, P4HA2, ZFAND2A, UNC5B, OSGIN1, FZD8, TXN, TRIM16L, KRT81, TAF13,
TRAF1, CA9, BRF2, MAPK8IP2, TNFRSF12A, BHLHE40, COL6A3, TFPI2, MEI1, DEDD2, AKR1C1, ARID3B, NR4A1, TP53TG5, GPR160, SERPINB2, FOLR3, PIK3IP1, GNA15, SP5, PTPRR, FOXD1, ATG101, G0S2, STBD1,
ESM1, MT1X, NDUFC2-KCTD14, CCDC9, FSTL3, SQSTM1, RAB20, CSF3, PPP1R15A, ANKS3, C8orf58, SH2D2A, CAPN10, PHLDA3, IL32, GATA5, S100A2, HSPA1B, HBEGF, SAT1, INKA1, DUSP2, SERPINB7, PROSER2, PCOLCE,
ESRRA, FAM219A, FAM162A, AC004231.7, GDNF, TMEM208, NAP1L2, RAB43, HSPE1, SLX9, RP11-468E2.1, ANKRD1, ANGPTL4, CMB9-22P13.1, ADPRHL1, AC000078.5, GSTO1, DUSP8, SMTN, RPL15P3, DPYSL4, CXCL8, SERPINE1, CSRNP1, LIF,
SLC35E4, ARRDC2, IGHVII-30-43, BNIP3, PTGIR, PLK3, SLX1A, ITGB2, ZNF311, CCRL2, UBC, CTD-2319I12.10, SEC61G, JUNB, MAPK13, RUSC2, ARLN, DNAJB1, TMEM158, UPP1, ENO2, RPS23, HMOX1, RNF126, COL17A1,
EXOC3L2, CXCL3, JSRP1, ENTPD2, PLXNA2, SNX21, MMP1, SYT17, IL11, N4BP3, SLC4A1, DOHH, GDF15, PWWP2B, BCL2A1, ANKZF1, SEMA7A, TM4SF19, PANX2, ARC, STEAP1, SERTAD1, BAG3, SFN, RHOV,
ADTRP, MAFA, SSTR5, GADD45A, ADAMTS1, DHRS7, TNIP2, MMP9, SEMA4B, ANTXR2, SDSL, ST20-MTHFS, ZP1, CDKN1A, JUN, MT2A, MICOS10, RELB, FOSB, PGF, NTRK1, DNAJB2, PLIN2, PFKFB4, SPACDR

Down-regulated or lower (250):
ABHD2, ABI2, ABI3BP, ACACA, ACO1, ADAM21, ADAR, AFAP1, AIG1, ALDH5A1, ALDH6A1, ALDH7A1, ALPK1, ANKRD27, ANTXR1, AP000275.65, AP2B1, APBB2, APLP2, APOLD1, APP, ARHGAP19, ARHGAP35, ARHGEF10, ARID1A,
ASAP2, ATP8B1, AURKA, BBS9, BCAS3, BDKRB1, BDKRB2, BICRAL, BLTP3A, BTN3A2, C2CD3, C2orf68, CASP2, CASS4, CAV1, CBL, CBX5, CCBE1, CCDC85A, CCDC92, CCNI, CDCA7, CDCA7L, CEMP1, CHP1,
CIT, CLDN1, CLDN11, CLTCL1, COL12A1, COL5A2, COL8A1, COPG2, CPA4, CPE, CRIM1, CYFIP2, CYP2U1, DAZAP2, DHFR, DHRS3, DHTKD1, DIRAS3, DNAJC18, DNMT1, DOP1B, E2F8, EDIL3, EGR1, EIF2AK1,
EMC3-AS1, ERBB3, ERLIN1, EXOC4, EXT1, FADS1, FAM114A1, FAM120A, FAM86B3P, FBN2, FBXL20, FER1L4, FMN2, FN1, FSTL1, FTO, GABRP, GALNT10, GLG1, GLI3, GNS, GPRC5B, HADHA, HEATR6, HHLA1,
HP1BP3, HTT, HUWE1, IFT122, IGF2BP2, IGFBP5, INSIG1, KAT7, KIF20A, KIF24, KPNA6, LAMA1, LAMA3, LAMB1, LAMP3, LHX4, LIN52, LONRF2, LPAR1, LRATD2, LRRK1, LURAP1L, MAP4, MATN2, MCCC2,
MCM3, MCM4, MEIS2, MEST, MGARP, MICU1, MOXD1, MSRB3, MT-ATP6, MT-ATP8, MT-CO1, MT-CO3, MT-CYB, MT-ND2, MT-ND4, MT-ND4L, MT-ND5, MT-ND6, MTCL1, MTHFD1, MTND2P28, MTOR, MYLK, MYPN, NAV2,
NCAPD2, NCEH1, NID1, NNT, NONO, NOVA1, NR2F1, NR2F2, NRBP2, NSD2, NT5C2, NTN4, NUP210, OLR1, OPN3, PABPC1, PAK2, PAN2, PARD3B, PARVA, PATL1, PBX1, PCYOX1L, PDGFC, PDXDC1,
PEG10, PI4KA, PKP2, PLAAT4, PLAC8, PLEKHA7, PLK2, PPARA, PPME1, PRKCA, PRPF8, PRR11, PRR3, PVRIG, RAB33B, RBBP4, RBMS2, RGS7, RHNO1, RNF145, RNF213, ROBO1, RPN2, SAP130, SCD,
SDK1, SEL1L3, SFRP1, SH2D4A, SIN3A, SLC6A16, SLC7A1, SLFN11, SMAD3, SMARCC2, SNRNP200, SORT1, SP1, SPAG5, SPIDR, SPTAN1, SRRM1, STAU1, SVEP1, SYT15, TBC1D3B, TBL1X, TFAP2A, TGOLN2, THBS2,
TIMP3, TLE4, TLN2, TMEM178B, TNFSF18, TNS3, TOX, TRIM25, TRRAP, TTC28, TTL, UBQLN2, UBR4, UGCG, UNC13B, VPS39, XPNPEP3, XPO5, ZBED3, ZBTB5, ZFP91, ZNF543, ZNF587, ZNF827, ZZEF1
